BRD-K10882151_BO2 (inhibits RAD51)_NCIH2073_6.0_h_40.0_um
Homo sapiens, Harmonizome dataset LINCS L1000 CMAP Signatures of Differentially Expressed Genes for Small Molecules

Set type: small molecule perturbation
Association: gene-small molecule associations by differential expression of gene following small molecule perturbation
Measurement: gene expression by L1000 assay

Increased expression (57):
- VEGFA (vascular endothelial growth factor A)
- DSP (desmoplakin)
- HMOX1 (heme oxygenase 1)
- PLXNB2 (plexin B2)
- INSR (insulin receptor)
- HPGD (15-hydroxyprostaglandin dehydrogenase)
- GABRP (gamma-aminobutyric acid type A receptor subunit pi)
- ZG16 (zymogen granule protein 16)
- SPINK5 (serine peptidase inhibitor Kazal type 5)
- GARRE1 (granule associated Rac and RHOG effector 1)
- IER5 (immediate early response 5)
- HSPA6 (heat shock protein family A (Hsp70) member 6)
- APOA1 (apolipoprotein A1)
- GUSBP11 (GUSB pseudogene 11)
- MLPH (melanophilin)
- HSPA1A (heat shock protein family A (Hsp70) member 1A)
- PBX3 (PBX homeobox 3)
- RAB27A (RAB27A, member RAS oncogene family)
- PEG10 (paternally expressed 10)
- SLC2A3 (solute carrier family 2 member 3)
- PLVAP (plasmalemma vesicle associated protein)
- CDH1 (cadherin 1)
- 1060P11.3
- DHRS2 (dehydrogenase/reductase 2)
- CDC42EP3 (CDC42 effector protein 3)
- RPL38 (ribosomal protein L38)
- MAN1A1 (mannosidase alpha class 1A member 1)
- COL6A1 (collagen type VI alpha 1 chain)
- AMDHD2 (amidohydrolase domain containing 2)
- FCGBP (Fc gamma binding protein)
- DENND1B (DENN domain containing 1B)
- RPS5 (ribosomal protein S5)
- TFAP2C (transcription factor AP-2 gamma)
- FZD7 (frizzled class receptor 7)
- ZNF91 (zinc finger protein 91)
- PXDN (peroxidasin)
- PLXNC1 (plexin C1)
- TSPAN13 (tetraspanin 13)
- STAP2 (signal transducing adaptor family member 2)
- IGFBP4 (insulin like growth factor binding protein 4)
- SFRP1 (secreted frizzled related protein 1)
- FABP7 (fatty acid binding protein 7)
- IKZF1 (IKAROS family zinc finger 1)
- CRABP2 (cellular retinoic acid binding protein 2)
- SLC7A11 (solute carrier family 7 member 11)
- MXI1 (MAX interactor 1, dimerization protein)
- NEAT1 (nuclear paraspeckle assembly transcript 1)
- STC1 (stanniocalcin 1)
- KRT19 (keratin 19)
- GPR161 (G protein-coupled receptor 161)
- IGF2BP3 (insulin like growth factor 2 mRNA binding protein 3)
- DDIT4 (DNA damage inducible transcript 4)
- SGCE (sarcoglycan epsilon)
- NID2 (nidogen 2)
- CHAC1 (ChaC glutathione specific gamma-glutamylcyclotransferase 1)
- COL6A2 (collagen type VI alpha 2 chain)
- PLEKHM1 (pleckstrin homology and RUN domain containing M1)

Decreased expression (43):
- FBXO21 (F-box protein 21)
- GUCY1B1 (guanylate cyclase 1 soluble subunit beta 1)
- SLIRP (SRA stem-loop interacting RNA binding protein)
- TGFBI (transforming growth factor beta induced)
- EGR3 (early growth response 3)
- DKK1 (dickkopf Wnt signaling pathway inhibitor 1)
- C3 (complement C3)
- LGR5 (leucine rich repeat containing G protein-coupled receptor 5)
- PLN (phospholamban)
- ACSL5 (acyl-CoA synthetase long chain family member 5)
- DLC1 (DLC1 Rho GTPase activating protein)
- DLD (dihydrolipoamide dehydrogenase)
- PMEPA1 (prostate transmembrane protein, androgen induced 1)
- CHMP4A (charged multivesicular body protein 4A)
- RCN2 (reticulocalbin 2)
- CXCL8 (C-X-C motif chemokine ligand 8)
- NPY (neuropeptide Y)
- F3 (coagulation factor III, tissue factor)
- CCL2 (C-C motif chemokine ligand 2)
- CAPZA2 (capping actin protein of muscle Z-line subunit alpha 2)
- ACOT9 (acyl-CoA thioesterase 9)
- TXNDC9 (thioredoxin domain containing 9)
- LGALS1 (galectin 1)
- ADI1 (acireductone dioxygenase 1)
- GRIA2 (glutamate ionotropic receptor AMPA type subunit 2)
- LSM5 (LSM5 homolog, U6 small nuclear RNA and mRNA degradation associated)
- NUP98 (nucleoporin 98 and 96 precursor)
- NR4A3 (nuclear receptor subfamily 4 group A member 3)
- S100A2 (S100 calcium binding protein A2)
- SNRPD1 (small nuclear ribonucleoprotein D1 polypeptide)
- ALDH1A3 (aldehyde dehydrogenase 1 family member A3)
- PRSS21 (serine protease 21)
- GCLC (glutamate-cysteine ligase catalytic subunit)
- EMX2 (empty spiracles homeobox 2)
- CFI (complement factor I)
- UBE3C (ubiquitin protein ligase E3C)
- DEFB1 (defensin beta 1)
- FASTKD5 (FASTK mitochondrial RNA regulator 5)
- PDP1 (pyruvate dehydrogenase phosphatase catalytic subunit 1)
- UCHL1 (ubiquitin C-terminal hydrolase L1)
- SCRG1 (stimulator of chondrogenesis 1)
- ADRB2 (adrenoceptor beta 2)
- GNAS (GNAS complex locus)
